Set: LJP008 HCC515 24H-dasatinib-3.33
Species: Homo sapiens
Database: Enrichr library LINCS L1000 Chem Pert
Set type: genes differentially expressed after treatment with a drug or compound
Resource: https://clue.io/

Up-regulated or higher (83):
- HDAC6 (histone deacetylase 6)
- CA12 (carbonic anhydrase 12)
- PRSS23 (serine protease 23)
- LCN2 (lipocalin 2)
- F13A1 (coagulation factor XIII A chain)
- CTSD (cathepsin D)
- ARMCX3 (armadillo repeat containing X-linked 3)
- SCGB2A2 (secretoglobin family 2A member 2)
- ALDH3B1 (aldehyde dehydrogenase 3 family member B1)
- SFTPB (surfactant protein B)
- LAMP2 (lysosome associated membrane protein 2)
- DEPTOR (DEP domain containing MTOR interacting protein)
- H2AC6 (H2A clustered histone 6)
- DPP4 (dipeptidyl peptidase 4)
- CHST15 (carbohydrate sulfotransferase 15)
- TMEM135 (transmembrane protein 135)
- CYBA (cytochrome b-245 alpha chain)
- EIF4B (eukaryotic translation initiation factor 4B)
- DEFB1 (defensin beta 1)
- FAM8A1 (family with sequence similarity 8 member A1)
- DARS1 (aspartyl-tRNA synthetase 1)
- XBP1 (X-box binding protein 1)
- UBXN4 (UBX domain protein 4)
- VAT1 (vesicle amine transport 1)
- UGDH (UDP-glucose 6-dehydrogenase)
- ACBD3 (acyl-CoA binding domain containing 3)
- PI3 (peptidase inhibitor 3)
- ALCAM (activated leukocyte cell adhesion molecule)
- TCN1 (transcobalamin 1)
- CP (ceruloplasmin)
- XIST (X inactive specific transcript)
- DNAJC12 (DnaJ heat shock protein family (Hsp40) member C12)
- MUC1 (mucin 1, cell surface associated)
- C3 (complement C3)
- UCP2 (uncoupling protein 2)
- CHI3L1 (chitinase 3 like 1)
- RARRES1 (retinoic acid receptor responder 1)
- RNASET2 (ribonuclease T2)
- NEAT1 (nuclear paraspeckle assembly transcript 1)
- CD47 (CD47 molecule)
- PAN2 (poly(A) specific ribonuclease subunit PAN2)
- IFITM2 (interferon induced transmembrane protein 2)
- VTCN1 (V-set domain containing T cell activation inhibitor 1)
- AGR2 (anterior gradient 2, protein disulphide isomerase family member)
- FGFR4 (fibroblast growth factor receptor 4)
- TPP1 (tripeptidyl peptidase 1)
- PLVAP (plasmalemma vesicle associated protein)
- QPRT (quinolinate phosphoribosyltransferase)
- TSPAN13 (tetraspanin 13)
- CBR1 (carbonyl reductase 1)
- CXCL5 (C-X-C motif chemokine ligand 5)
- TM7SF2 (transmembrane 7 superfamily member 2)
- SELENOP (selenoprotein P)
- BRD2 (bromodomain containing 2)
- SNHG32 (small nucleolar RNA host gene 32)
- ZHX2 (zinc fingers and homeoboxes 2)
- SPATA20 (spermatogenesis associated 20)
- SLC6A14 (solute carrier family 6 member 14)
- LYZ (lysozyme)
- ASAH1 (N-acylsphingosine amidohydrolase 1)
- TXNRD1 (thioredoxin reductase 1)
- SLC4A4 (solute carrier family 4 member 4)
- ASS1 (argininosuccinate synthase 1)
- SLC7A11 (solute carrier family 7 member 11)
- GPX4 (glutathione peroxidase 4)
- TXNL4B (thioredoxin like 4B)
- ARMCX6 (armadillo repeat containing X-linked 6)
- UCHL1 (ubiquitin C-terminal hydrolase L1)
- CAPN1 (calpain 1)
- TTC3 (tetratricopeptide repeat domain 3)
- TTC39A (tetratricopeptide repeat domain 39A)
- PDZK1IP1 (PDZK1 interacting protein 1)
- ZNF91 (zinc finger protein 91)
- TSPYL5 (TSPY like 5)
- CFB (complement factor B)
- LY96 (lymphocyte antigen 96)
- MAPT (microtubule associated protein tau)
- INHBB (inhibin subunit beta B)
- NUPR1 (nuclear protein 1, transcriptional regulator)
- MYO6 (myosin VI)
- CPS1 (carbamoyl-phosphate synthase 1)
- PGGHG (protein-glucosylgalactosylhydroxylysine glucosidase)
- PXDN (peroxidasin)

Down-regulated or lower (77):
COL4A6, CDC42EP3, DUSP2, NR2F2, MAFF, CTNNAL1, ZDHHC6, WWTR1, PLAC8, FOSL1, MTERF3, CCNA2, KLF4, EZH2, ALDH1A2, ALDH1A3, EPB41L2, GLIPR1, PDLIM4, TGM2, AXL, AP1S2, MALL, APOBEC3B, ASF1B,
DUSP4, TMEM158, RRM2, SPOCK1, FLRT2, CCL2, SERPINE2, DUSP5, SLC29A1, TFAP2C, VSNL1, TGFBI, GINS2, CDC45, STX1A, PLK1, COTL1, ME2, IRF8, PMP22, CAVIN1, NPTX2, PLEK2, PROCR, DSC2,
EMP3, GSTO1, GAL, UPP1, EPHA2, EPHB2, PHLDA2, MCM5, CDK1, CDKN1A, TPM1, ARL4C, NFE2L3, FABP7, MKI67, MB, YWHAE, CCND2, HBEGF, CHIC2, POLE2, PHLDA1, ENC1, CENPU, CDC6,
PDLIM5, BIRC5
